# CDC6

Organism: Homo sapiens
Source: Enrichr library LINCS L1000 CRISPR KO Consensus Sigs
Set type: genes differentially expressed after knockdown, knockout, mutation or overexpression of the named gene
Resource: https://maayanlab.cloud/sigcom-lincs/#/Download

Up-regulated or higher (243):
TSPAN13, PDP1, RTN1, DHCR7, PTGS2, FCER1A, CHI3L2, FABP5, ALDH7A1, CPB1, IDO1, RHOBTB3, IDH2, RASA1, RERE, ROCK2, PGF, CTSH, TMT1A, CRLF1, CBX6, CXCL14, PCP4, FZD4, PLBD1,
STAM, RPA3, PPP1R2, COBLL1, NRGN, PLK2, BCL11A, BCAM, AZGP1, FABP4, TM4SF1, ID3, SLC25A14, PDE4A, DBI, GPX3, SMURF2, CXCL10, MAP2K1, OLFML2A, TNC, PHACTR2, PTPA, ADAM9, ZNF395,
KDELR2, DCK, DLGAP4, GNG10, G6PD, ENC1, MN1, STAG2, KLF9, A2M, TMEM123, CHI3L1, RAD23B, SSBP2, CA11, IDI1, JCHAIN, ING3, ELOVL5, AGT, SERPINA7, SC5D, EIF1AX, DNAJA3, PTK2,
LMO2, CCDC47, KANK1, NRN1, HTRA1, ANPEP, CEP70, APMAP, SERPINI1, LSS, PRKAR2B, GJA1, FRY, CHP1, NOTCH1, PXDC1, YME1L1, ITGAE, FN1, SPARCL1, PDE8B, ANKMY2, GUCY1B1, ST6GAL1, NNAT,
HOXB2, FCER1G, RNF167, SOX9, SPTSSA, SDC2, ENG, CLEC10A, NMU, KCND3, MGP, ATP13A3, TGM2, LPAR6, CPE, SNX10, ENO2, SERPINF1, RHOB, TAC1, ADK, PLA2G2A, DNASE1L3, PTK2B, ZEB1,
LRRC17, TMEM158, CNN3, HIRA, PLPP3, PMP22, NDFIP1, FKBP1B, HPCA, TMSB15A, LDLRAD4, CUX2, SLC5A6, PLEK, G0S2, EXPH5, CCND2, AUTS2, ACAT2, SCD, SPRED2, TRIB2, CHST2, LYZ, MSMO1,
FGR, RIDA, CXCL9, P3H2, ZIC1, UBP1, ACSL3, CD74, IGSF6, AMD1, CDC42EP3, GUCY1A1, EFNB2, FADS2, UCP2, PGC, BIN2, DGKZ, PKM, SPOCK1, GCLC, ID1, FASN, LYN, EPHX1,
SPRY1, PLEKHF2, SORBS2, CCDC86, FAM234B, IGFBP2, CCNC, TSPAN7, NPTN, CLIC4, DBF4, BMP4, EMP3, CPVL, BEX4, METTL5, GLUL, LGALS1, ARB2A, CRABP2, PROM1, HSPB1, FGL2, PFN2, TGFBI,
OLFM4, NMB, MAOA, KIF20A, DLC1, SAT1, NIPSNAP2, KLHDC3, PLAAT4, LDB2, CD36, NPY, CLEC2B, GGH, EFHD2, CD302, RNASE6, SERPINA1, APOC1, EYA1, ARPP19, P4HA1, RAP1A, NAMPT, CHST1,
KAZN, PEG10, AHR, CFB, CD300A, CXCL13, FHL1, PLOD2, CP, TGFB1, PEA15, PSTPIP2, SQLE, GNAQ, DACH1, HLA-C, LTF, CST3

Down-regulated or lower (247):
AMDHD2, FBLN5, COQ8A, PEBP1, NVL, ME1, EGR2, COX4I1, AMIGO2, WDTC1, RELB, RAMP1, OSR2, MUC4, HSD11B2, RRAD, TP53I3, SERPINB4, PPFIBP1, PIM1, CDH17, PAWR, KRT81, CD79B, PTK6,
XPO7, TRIM38, JADE2, CEBPA, IFIT3, MX1, CYB5R2, ANKRD11, HEATR1, MMP19, MAGEA12, DCN, SCGB1D2, OAS1, OAZ1, MKNK2, LEFTY1, RBBP4, HMOX1, CXCL12, POPDC3, CARMIL1, LY6D, THBS1, NAV3,
IER2, ANXA9, ALDOB, MAGEA3, MYRF, HERC5, PCSK5, SRPX2, HOXC6, CASP2, EPPK1, TRIM36, DSP, TCN1, FLG, TM4SF20, AIM2, ATP10B, DSG3, ELANE, GULP1, CDKN1A, HSD3B2, TFF1, LAMC2,
OPTN, ADO, SAMD9, COL10A1, IGF2BP3, CRIP1, MAMLD1, EGR1, RRAS2, CHAC1, SPRR1B, BPHL, LDB3, ASS1, EGR3, CRCT1, LRRN3, OAS2, IFI27, ELF3, NPIPB3, RNF125, ACTA2, VPREB1, PCDH9,
CNTN1, SPINK5, SCGB2A1, F2RL1, FBXO11, HOXB6, SOX4, CXCL8, PDZK1IP1, WASHC4, PLPP2, SLC12A2, CRISPLD2, LMCD1, CLEC11A, BCAS1, MAGEA6, CD81, CCN4, COL14A1, VNN1, TSPAN8, LGR4, TTC39A, INSR,
SULT1C2, KLF6, PUF60, PRSS21, B4GALT4, GATA6, PRKD1, RNASET2, STAR, PAPSS2, SERPINB3, CLDN10, HPGD, TYRP1, FERMT1, ALPP, ISG20, MARCKS, NPTX2, SEL1L3, HSP90AA1, RHCG, SPRR1A, AATF, PODXL,
CEACAM5, KBTBD11, TKTL1, C7, MAGEA1, TM4SF4, ZDHHC11, TIMM17B, TFF3, OLFML3, DEFB1, SYT1, TST, KRT14, GREB1, DSG1, RASSF2, AKR1B10, HEPH, UPP1, SSPN, SCCPDH, MFAP5, PSAT1, DNAJC12,
PI3, S100A7, BPGM, IL36G, ANK2, UGT8, SCNN1A, SLC30A1, BTG1, BIRC3, HTR2B, SLC67A1, LGALS4, PLCB4, SERPINB5, MME, IFIT1, FA2H, RHOF, EIF1AY, IFI6, SERPINA5, HOXB7, DSC1, EPHX3,
SLC1A1, GAS1, WT1, CXCL5, KLK10, CFD, EIF2S3, LAMA2, EPB41L3, CALML5, CCN1, BHLHE41, COL15A1, DDX3Y, ISG15, TMEM176B, BRCA1, MUC5B, MLXIP, PAPPA, MX2, SCEL, ZFP36, SLC39A8, KRT1,
HAL, SLPI, GC, FMO1, EEF1A2, FOXL2, CHGB, PPFIBP2, SPINK1, OAS3, SCGB2A2, KLK13, TRIM16, P2RX4, RPS26, MISP, SPRR2B, ARL14, THBS2, GCNT3, MFAP3L, STATH
